8-M-PDOT
Homo sapiens, Enrichr library LINCS L1000 Chem Pert Consensus Sigs

Set type: genes differentially expressed after treatment with a drug or compound
Resource: https://maayanlab.cloud/sigcom-lincs/#/Download

Up-regulated or higher (241):
CAV2, SMC4, UGT2B17, CPM, IL1R1, SRSF11, FGFR3, BGN, APOD, PRR11, RAD23B, PDGFC, HIP1R, CDKN1B, TGFBR3, KCNN4, CPT1A, ZNF160, BAZ1A, SREBF1, SLBP, ZNF281, SEC62, NASP, MYB,
RNF139, USP1, RAD9A, CA9, CHD8, AHCYL1, KRT7, NRN1, CHD4, INSR, ADORA2B, SETD1B, LIMK2, GGA2, NR2F6, WASHC5, FSCN1, LTF, TRIM9, MUC4, SPON1, MSL1, RARRES1, DENND1B, ALOX5,
CDKN2C, HMGB2, KMT2A, FBXW12, SCD5, MAP1S, ALDH3B2, MPZL2, NFIC, CTCF, DSP, TGIF1, NOL3, PLEC, ELOVL5, CYP3A5, MAP3K5, PILRB, MICAL3, GMNN, NDRG2, PCSK5, MKI67, APMAP, CYP4F3,
NOTCH2NLA, DCPH1, GOLGA8H, PATJ, EGLN3, LIMCH1, GABRE, HMGA1, ARNT2, CCNA2, ATAD2, SERINC5, DNMT1, NFIB, TMEM63A, AUTS2, RALGDS, BMX, DAPK1, COL7A1, SUZ12, NBPF10, DLG5, HAUS2, GPX2,
PLSCR4, YBX3, SOX4, IKBKB, RAD54B, PYGB, GOLGA8A, SPTSSA, CADPS2, CXADR, MBD2, FGB, CLK2, GPSM2, ADAT1, ASF1A, FOXG1, TOP2A, SMARCD2, C1RL, MYO5C, TRIM22, BCHE, KDM5D, PLAGL1,
INHBB, GNAI2, PHKA1, GLOD4, GJA1, HSD17B2, SLC35E2B, CEP68, IGFBP5, AK4, NPIPB3, MTCL2, FLNB, TCAF1, TPD52L1, ATP8B1, TMEM123, ETV5, SAP30, CAMK2N1, ABCG1, SEPHS2, GABBR1, IGFBP3, OPHN1,
CCNF, RBM26, SQLE, CHST1, TNK2, KRT18, FABP7, NPTX2, ZNF721, API5, HOXB7, RNASET2, RIN2, FASN, WNT5A, FAT1, PEG10, TRAF4, IRF2, FADD, LRRFIP1, PTPRF, PEG3, BLCAP, CRKL,
LY75, NCAPD2, PLK1, CPSF1, CYP4B1, MMP11, EFNA1, PIR, NAGK, BRD4, PSD3, ADNP, INSIG1, MYC, SLC30A1, TRAM2, GPRC5B, ASPH, RAD21, COLEC12, UBQLN2, TXNRD1, STX4, MLXIP, KRT20,
COL1A2, PAN2, AHNAK, STX16, FZD6, WSB1, PI4KA, STARD7, EPHB4, COL1A1, BHLHE41, ANO1, PEX11A, ZMYND8, NPIPA1, SYBU, RUNX3, KAT6A, KAZN, GAS6, REPIN1, SLC1A1, TKT, PGRMC1, CSGALNACT1,
GPM6A, LRIG1, DENND4C, IFI16, CDC20, DHRS2, ZNF3, EXT1, CCR2, FCGBP, BAALC, WIPF2, CABIN1, THBS2, SAV1, KRT8

Down-regulated or lower (247):
ABCC4, ACAT1, ACKR1, ACLY, ACTA1, ACTC1, ADAMTS1, AIM2, AK1, ALDH1A3, ANAPC13, AP1S2, APOBEC3A, APOBEC3B, ARB2A, AREG, ARPC4, ASCC3, ASNS, ASPN, ATF3, ATP2C1, BAG3, BCAM, BEX3,
BIN1, BMP2, BSG, BYSL, CAPG, CAVIN3, CBLB, CCL20, CD36, CDH6, CHAC1, CHI3L2, CHST15, CLEC3B, CLTB, CLU, CNN3, CNPY3, COBLL1, COL5A2, COTL1, CPE, CRABP1, CRABP2, CRCT1,
CRISPLD2, CRLF1, CRNN, CRYAB, CSRP2, CTSK, CX3CR1, CXCL14, CXCL5, CYB5A, CYB5R1, CYBA, DBN1, DCHS1, DCN, DDAH2, DEFB4A, DLX2, DNAJB6, DNASE1L1, DUSP6, DYNLT3, ECD, EIF2S3, EIF4G3,
EIF5A, ELL2, EPHA3, ERAP1, FABP4, FABP5, FCN1, FGL2, FMO2, FOLR1, FRZB, FUT1, FYN, G0S2, GEM, GGPS1, GNPDA1, GOLT1B, GPC4, GPN3, GPX3, GSN, GZMA, GZMH, HBD,
HBEGF, HDDC2, HERPUD1, HMGCS1, HOMER2, HSDL2, HSPA1A, HSPA4, HSPB8, ICAM2, IFI6, IFITM1, IFITM2, IFITM3, IFRD1, IGFBP2, IGFBP6, IL1B, IL1RN, IL6ST, ISG15, JCHAIN, KCNJ15, KIT, KPNA4,
KRT13, KRT16, KRT6A, KRT6B, LAGE3, LCK, LGALS1, LGALS2, LGALS3BP, LHPP, LPL, LRRC17, LST1, LTA4H, LYRM1, LYRM4, MAFB, MAL, MAP4K4, MCAM, MMP1, MMP10, MSRB2, MXRA7, MYBPC2,
MYL6B, MYL9, MZB1, NAV3, NDN, NEFM, NFIL3, NGRN, NHP2, NID1, NME4, NQO2, NR4A1, NR4A3, OLFML2A, OLFML3, PCBD1, PDE1A, PDGFD, PDLIM1, PFKM, PGF, PI3, PLEKHA5, PLK2,
PLVAP, PLXNC1, PNO1, POLB, PPL, PPP1R15A, PRDX2, PRKAA1, PTER, PTGDS, RAB1B, RAB38, RCAN1, REEP1, RGS2, RGS5, RNF5, RPIA, RPP30, RRAGD, RRAS, RRP12, RTN2, S100A12, S100A4,
S100A9, SAT1, SELENOW, SERPINF1, SERPINI1, SH3BGR, SLAMF7, SLC19A2, SLC75A1, SLC9D1, SLCO4C1, SLITRK5, SMYD2, SMYD3, SNCA, SNX6, SOX9, SPRR1A, SPRR1B, SPRR2B, SSR4, ST6GALNAC2, STAP1, STIP1, STK17A,
STX8, SULT1C2, SVIL, THBS4, TM4SF1, TMEM97, TMSB15A, TNFAIP6, TPD52L2, TSC22D3, TUBB2A, TUBB2B, UBB, UBE2N, VAMP8, VCAM1, VIM, VNN1, VNN2, WDR1, XBP1, YME1L1
